# Cell-essential genes in KNS-62

Organism: Homo sapiens
Source: BioGRID ORCS
Library: Human CRISPR Library v.1.1 (CRISPRn, knockout, Cas9)
Format: Pool, negative selection
Genes scored: 17995
Analysis: BAGEL
Hit criterion: Score.1 (Bayes Factor) > 0.0
Study: Behan FM (2019), PMID 30971826

Genes with a Scaled Bayesian Factor (BF) greater than 0 were identified as fitness genes (hits) for this cell line in this CRISPR screen. The modified BAGEL analysis computed gene-level BFs by the sgRNAs by averaging them instead of summing them. A 5% FDR threshold was used.

Hits (1550):
LCE1E, NOP58, RPL6, CIAO2B, RHEB, SF3B2, RPL38, HNRNPK, RPS27A, RPL36, ATP5F1A, TRIM37, MCM7, YARS1, TRAPPC8, RPL11, DMAP1, NCBP1, RPL19, BCL2L2-PABPN1, ANAPC1, SPOUT1, IGBP1, RAD51, ERCC3,
PPIAL4G, ACTR10, RPAP1, DKC1, MARS1, CPSF3, UFD1, MED4, SPC24, PAFAH1B1, POLR1B, CIAO3, RSL24D1, CDC45, DNM2, CAPZB, CSE1L, PRPF19, RCC1, EIF4E, LAS1L, H2BC3, PNO1, ABCB7, IARS1,
SEC13, MED14, PRPF4, MED22, ATP6V0C, ALG1L1P, SMC4, NUP85, POLR2G, PCNA, MED30, COPB2, EIF2S3, POLR3A, MDN1, VARS1, SEC61A1, PSMA7, NUP133, MYC, USP39, RPSA, GINS2, RBMX, BIRC5,
NRDE2, DHDDS, PSMB6, TTC27, RPL7, NCAPD2, GTPBP4, PSMC2, CENPM, POLR1F, U2AF1, NOP16, RPS18, WDR33, CDK7, UXT, POLR3B, LSM2, PRELID1, GINS4, PLK1, SACM1L, COPS5, RPS11, UBTF,
RPL8, POLR2F, GSPT1, UBE2I, MAD2L1, RPA3, PSMC3, SRSF1, ESPL1, SRSF3, PUF60, RPS20, LONP1, FAU, MED28, SS18L2, PSMB4, GPN2, NAA50, COPS2, TICRR, XAB2, COPB1, CDC16, RPL13,
NAT10, VCP, PHB1, INTS9, RPL27A, CHMP2A, MED20, DARS1, RTF2, RANGAP1, SRP54, WEE1, KAT8, PRIM1, ANAPC2, TRAPPC3, NUBP1, EIF3B, RRN3, QARS1, PTPN23, CCT8, DDX54, RPS8, RPL17,
CDC23, LSM5, HAUS3, POLR3H, SUPT5H, RACGAP1, RPS3, PSMG4, COPG1, NCAPG, HAUS1, WDR75, POLR2B, POLR2A, POLD1, PMPCB, PLGLB2, PHF5A, PHB2, ORC6, NUTF2, NSF, NPIPA5, SNU13, MED6,
MED11, LSM3, KIF23, KIF11, H2BC15, H2BC7, GINS1, FAM86B1, ERH, EIF1AX, EEF2, ECD, DDX56, CTDP1, INTS11, CKAP5, CDK1, CDC7, CDC27, BANF1, AURKB, ANAPC10, ABCE1, VPS28, VPS25,
UBL5, UBA52, THOC2, SPC25, SNRPG, SNRPF, SNRPE, SNRPD3, SNRPD1, SNRPA1, SMU1, SF3B5, SF3B3, SF3B6, SF3A3, SF1, SARS1, RUVBL2, RPS7, RPS4X, RPS29, RPS28, RPS23, RPS21, RPS19,
RPS15A, RPS15, RPS14, RPS12, RPL5, RPL37A, RPL34, RPL32, RPL31, RPL30, RPL3, RPL23, RPL18A, RPL15, RPL12, RGPD6, RAN, PSMD11, PSMB3, PSMA6, PSMA3, PSMA2, PRPF38A, PPWD1, POLR2K,
HSPA9, EPRS1, PKMYT1, SOD1, DTL, CCNK, HINFP, PRPF31, PRPF8, MCM5, TUBB, KIN, CENPK, HEATR1, NUP88, XRCC6, BRF2, CCNA2, NUS1, SDE2, RACK1, HAUS5, CDT1, MAK16, WDR1,
ELOB, EIF4A3, MED29, GTF2E2, RPL23A, NIFK, NCBP2, EIF3D, EIF3A, EIF2B2, MCM3AP, TONSL, FARSB, UTP4, UPF2, RPS5, GRPEL1, RBM17, EIF3F, LTO1, TBC1D3F, LETM1, RPL24, CLP1, RPL26,
POLD2, WDR43, GPN1, SUPT16H, CCT3, SAE1, CDK9, RPL7A, SART3, DONSON, DYNC1I2, NOP56, DDB1, NARS1, RBX1, NAA38, POLA2, RPA1, GTF2B, SRSF2, ISCU, MCM2, SRSF7, TSG101, POLR2D,
SAP30BP, U2AF2, SF3B4, RRS1, SNAP23, RIOK1, NAPA, LSM7, GTF2A2, POLR2C, USPL1, PPAN, CHMP4B, HCFC1, SNRNP27, BRD4, UBE2S, CFAP298, OGT, TOPBP1, PRELID3B, PRMT1, DHX37, UTP6, IMP4,
CDC5L, KARS1, NSL1, SNW1, PSMD6, MFN2, SYMPK, KANSL2, SBDS, NOP14, TRMT112, COPZ1, CNOT3, POP5, SNRPD2, LRR1, NSA2, HNRNPL, SUPT6H, HMGCS1, SRBD1, EFTUD2, DBR1, POLR3K, ELL,
LYRM4, CDC37, H2AC14, CHCHD4, PSMB5, ABT1, NUF2, THOC5, TSR1, AFG3L2, TAF6, DIMT1, RBM14, HAUS4, MCM4, BCAS2, EXOSC3, PRAMEF6, ATP2A2, PPIL2, MFAP1, PRAMEF5, DDX47, PSMB2, BUB3,
AAMP, GAK, GPKOW, SNUPN, UTP25, AARS1, POTEM, TSR2, CLTC, ATR, USP37, STX4, ATP6V0D1, EIF3I, SUPV3L1, SPCS3, POLR2E, UBE2N, RPL10A, CSNK1A1, PNN, SCD, NEDD8, LSM4, MED27,
NIP7, CCNC, ERCC2, BYSL, H3C14, EIF2B3, CRNKL1, TANGO6, CCNH, PSMA5, RPA2, ZCCHC9, ZNF407, MED31, RPLP2, TIMM23, MTBP, MED12, CENPC, RRP9, RPS16, HAUS7, RFC5, LARS1, EXOSC9,
EXOSC6, PSMD3, TPX2, EIF2B4, SSU72, NDUFB7, CTCF, EFL1, NEDD1, TOP2A, CARS1, RAB10, CHEK1, RPLP1, INCENP, PCID2, PES1, PRC1, SNF8, WDHD1, WDR3, ELAC2, NUP214, NOL9, KNL1,
CDC20, SLU7, NKAP, KRR1, CENPW, COPS8, CPSF2, DBF4, ACTL6A, TCP1, PSMA1, DDX20, DHX15, PCBP1, AQR, HAUS6, POM121C, THOC3, RARS1, DUT, DCTN3, DDX3X, GTF2E1, ZNHIT2, CLSPN,
EIF2B5, MCM6, POLR1H, TFIP11, SMC1A, NOL8, RSL1D1, ANKLE2, ZNG1A, SEC61G, UBE2C, HSPA13, FCF1, TNPO3, CENPE, CIAPIN1, ANAPC4, RNF113A, NOL10, RBBP4, WDR18, PSMC6, EEF1A1, NUDT21, ZPR1,
SNRNP25, PRP4K, CDK6, EXOSC4, PSMB1, PSMD4, CCT2, ERVW-1, KIF18A, TAF1, RPL14, ATP6V1A, YKT6, RPLP0, UBAP1, SPDL1, RPS13, POLR1E, CDK11A, GOLGA6A, DDX41, MED18, PSMD12, ATP5F1B, CCT7,
MMS19, DHX8, RABGGTB, WDR82, COPS6, TAF1B, PHAX, RFC3, PCF11, ANAPC5, UBA2, INTS2, USP10, WDR77, TRAPPC1, H3C15, EIF5A, USP5, RPF1, SGO1, TOP1, EAPP, NFS1, UTP20, COPA,
MT1E, RRM2, WDR12, PWP2, PPP1CB, BRF1, POLR1C, H2BC9, SNAPC3, CHERP, YJU2B, SF3A1, TUT1, CDC123, PFDN2, ALG11, GTF3C1, RPL18, ACTR2, RBBP8, NOL7, RPP14, MTREX, RIOK2, NAPG,
SF3A2, TOP3A, POLR2I, TARS1, HYPK, TUBGCP3, PPIL4, RPL7L1, RRM1, PSMB7, CLNS1A, POLR2M, PSMD14, DDX10, YJU2, NUP93, PPAN-P2RY11, UTP15, ATP6V1B2, FAM32A, TUBGCP4, CRCP, BUD31, TXNL4A, URI1,
RUVBL1, RPS9, IMP3, EIF1AD, FBXO5, RPF2, KPNB1, CHMP6, ISG20L2, CDC26, PDCD7, BUD23, FARSA, RNGTT, RAD17, SRP19, TGFBRAP1, RPS24, INTS3, WDR70, NOB1, CENPN, SDAD1, PSMD13, SMC2,
POLR3E, NOC4L, DSN1, SNRNP200, PAF1, ETF1, POLR3F, RPS6, MEPCE, TIMELESS, PSMD1, COPS4, PPP1R8, MTOR, RBM39, SON, RPP38, PPP2R1A, H2BC4, LUC7L3, STX18, WARS1, TPR, RRP12, YAE1,
PDRG1, EIF3CL, PPP1R10, SYF2, RRP1, SFPQ, RPL21, TSLIG1, PAM16, POLE, POTEJ, RFC4, PSMD7, NVL, MED17, NUP160, H3C13, TRAPPC2, DDX18, NRBP1, RAE1, MASTL, GPATCH1, RPL13A, KRTAP5-10,
POLR2L, VRK1, CSTF3, EIF2S1, DGCR8, XRCC5, AK6, MAX, RPL4, NOL6, LTV1, UBR4, DNAJA3, GEMIN5, SSRP1, CWC22, HSCB, HDAC3, CHMP5, ATP5F1D, U2SURP, EIF3C, PRMT5, AHCTF1, DNAJC17,
NRF1, UBE2L3, LYRM7, TRAPPC11, YPEL5, NDC80, UTP18, MMS22L, GTF2F1, ARL2, TAF7, POP1, RBBP6, VPS18, ATP5PB, TIMM22, INTS4, EXOSC2, LCE2B, CCT6A, RPL35, PREB, WDR36, RPL27, SUGP1,
CNOT7, NUP205, FNTA, RPS19BP1, VCX2, TUBGCP2, NPAT, DHX36, RPL36A, POLD3, GARS1, ZRSR2, CHAF1B, SNRNP70, PRPF38B, PWP1, STRAP, EIF3E, TERF1, SNAPC2, GTF3A, EIF3M, GTF3C2, CDC6, STAMBP,
EIF3G, HAUS2, DDX39B, SLC25A28, EIF1, RNF4, H2BC11, AATF, TRAPPC5, GBF1, TAF12, SRRT, PELP1, MTPAP, PSMA4, RBM42, ZNF574, POP7, SRRM1, TUBA1C, EXOSC7, ZNG1C, WDR25, DDX46, TCOF1,
MED21, GNL3, ALG2, SART1, HNRNPU, NHP2, RPS2, NOC2L, MZT1, DYNC1H1, CCDC174, H2BC13, PGAM4, RBM25, H2AC16, HTATSF1, DHX9, PLRG1, DDX24, GPS1, ATP6V1C1, ABCF1, NOP53, PPP1R12A, H2AC15,
DROSHA, PRPF40A, MCRS1, SMARCB1, TFDP1, UBA1, GEMIN4, TMA16, ORC1, PSMD2, ELOC, CCT4, ISY1, PCBP2, SAP18, RPAIN, ZC3H8, MYBL2, TRRAP, CHAF1A, WTAP, TGS1, KRTAP4-11, KRTAP5-6, MRPS12,
YTHDC1, CDC73, POLR2H, ZWINT, TP63, ARCN1, ATP6V1E1, TRNT1, ATP5MG, PMF1-BGLAP, INTS8, NBAS, POTEI, ACTR1A, KRTAP9-4, RNF20, ESS2, RPP21, SCFD1, FDX2, VIRMA, THOC1, DHX16, RPS10, RPL37,
MCM3, TOMM40, GNL2, BUB1B, UBB, SNRPB2, GTF3C3, SNRNP35, VHL, RPTOR, CTR9, PSMG3, LENG8, RAD21, DHX33, RMP64, RBMXL1, BCCIP, RPL22, SAMM50, ANLN, ZNF236, GGTLC2, RNPC3, NUP43,
ATP6V1G1, NUP155, H2AC17, HGS, TIMM10, PRPF18, MED24, BMS1, NDC1, MIS12, AIFM1, CTNNBL1, GOLT1B, PRPF6, NLE1, PISD, DCTN6, PNPT1, CACTIN, RNF103-CHMP3, POLR1A, SMARCE1, GINS3, MED10, FIP1L1,
LCMT1, KRTAP5-11, TBCD, TUBGCP6, TTK, GOSR2, NAA10, ATP5PO, MED7, CDCA8, MPHOSPH10, SRSF11, USP36, PSMC4, RAMAC, CUL3, DYNLRB1, NUBP2, LCE1F, RFC2, DDX51, RCL1, SLC7A6OS, URB1, MYBBP1A,
RPAP2, TUBA1B, PPP1R2, TAF10, ALYREF, ZNF207, SNRPB, HMGCR, SKA2, DDX52, PSMC1, SKA1, RANBP2, POP4, ZNF335, TTI1, PDPK1, CCT5, ARF4, UBE2D3, NPM1, TIMM9, SRCAP, NUCLEOLIN, GPN3,
SNAPC1, IK, BRIX1, SSX4, DDX59, IPO11, NUP153, CEBPZ, ZBTB35, SEM1, UTP11, TMEM183A, COX17, AURKA, SEC16A, EBNA1BP2, ORC4, PDSS1, ASCC3, ZBTB11, TAF1C, NDUFB3, WBP11, DCTN2, ATP6AP2,
NMD3, NFYB, SLC9A1, RPL28, WDR5, URB2, TBCA, RTF1, LSM6, DDX6, GTF2F2, LCE2D, H3-4, PABPC1, NOTCH2NLA, GGPS1, NPLOC4, PPP1R7, TTC1, DNTTIP2, HNRNPC, POLA1, WNK1, IGLON5, RBM8A,
729574, DHX38, KRTAP5-1, RPL10, IPO13, HSPE1, RRP7A, TUBGCP5, GEMIN8, SKA3, DPH3, EXOC1, CNOT9, LAMTOR3, SSB, PABPN1, NOP10, EXOSC8, MRPL34, CENPA, ARIH1, ZBTB17, ESF1, RAD9A, YARS2,
ZNF830, CEPT1, CENPL, RPS25, LIMS3, MED9, DUXA, GTF2A1, DNAJC8, RBM19, VPS16, IARS2, XRN2, BUD13, GLE1, KRTAP4-2, PSMG1, DDX11, UTP14A, PAXBP1, TRIAP1, SIN3A, IPO7, MAP1LC3B, AGAP6,
RRP15, HSPA5, PPP1R11, MRPL45, LCE2C, ZNF143, BANP, MRPS34, VMA21, SRSF6, SKP1, NDUFB9, RINT1, RTEL1, VPS37A, MRPL10, RAB6A, SLBP, GTF2IRD2B, NFYC, PSMF1, SHQ1, RNMT, TXNL4B, CPSF6,
ACACA, EXOSC5, CMTR1, NDUFB6, AFG2A, POLR3C, ATP5PF, DDX23, MATR3, SETD2, ARMC10, SRP68, NUFIP1, USP8, LSG1, BTF3, ATP5PD, EIF4A1, DAD1, HJURP, NDUFS8, EIF3H, VPS50, MARS2, TAF2,
MED26, SLC35B1, RNPS1, PAK1IP1, MICOS10, SNAPIN, BACC1, AZGP1, EIF3J, GRWD1, SSX5, VMP1, UTP23, ZMAT5, CPSF1, NOP2, FRG2C, AKIRIN2, EIF2S2, RPP30, TEX10, EIF6, NOL12, RBSN, SBNO1,
RMP24, YBX1, ATP6V1D, PYROXD1, SRFBP1, LCE2A, BET1, FSAF1, HNRNPM, SPDYE1, NUDT4, DDX27, GEMIN7, CAMLG, EEF1B2, H2AC6, RPL35A, UBE2NL, SNRNP48, TIPIN, BOP1, EXOC2, INTS1, GOLGA8M, DAP3,
TIMM44, GTF2H2C, BARD1, POLE2, HARS1, AP2M1, DIS3, SPCS2, NUP107, SCAP, COPE, EIF5, RPP40, OSGEP, ELP4, NDUFA13, TP53RK, JUNB, NDUFS7, NACA, HSPD1, SLC9B1, PTPA, RASA4, UQCRQ,
SNAPC4, NUP54, NDUFS2, NXT1, COG3, ANAPC11, MKRN2, MED16, PCM1, H2BC8, HNRNPA2B1, MED23, RFC1, FAM86C1P, NUP62, AKTIP, STXBP3, POTEG, MRPL51, ZNF85, NOC3L, GAR1, C12orf75, RPAP3, EGR2,
TPRKB, TOMM22, BUB1, CRCT1, RHOQ, UBE2M, GABPA, PRAC1, AVPR1A, STARD7, KAT5, VPS8, UQCRC1, MRPL24, SLC25A38, ECT2, KRTAP4-7, H2AC7, ALG14, NUDC, TBCC, MRPL47, POLR1D, TUBG1, ING3,
DRD5, EXOC3, FECH, KCMF1, COA5, SFSWAP, ELP3, CSDE1, RBM28, LCE1A, LIMS4, CAB39, NDE1, MED19, SNAPC5, COX7B, ZNF705D, DEFB114, CCNB1, PMPCA, TADA3, ZNF285, ZRANB2, TBL3, NOL11,
MED8, PFN1, FBL, MRPS14, ACIN1, H2BC6, KRT8, HMGA1, TAF1A, VPS52, TIMM13, SVBP, LIN52, PPP4R2, H2AC12, NELFB, USP7, NDUFA3, LCE5A, MRPS5, AFG2B, SNRNP40, CIT, RSRC2, TAF5L,
CYCS, HAUS8, TBL1XR1, BIRC6, NELFCD, MRPL57, ZNRD2, FBXW11, MCM10, GAPDH, KANSL1, TMSB4Y, FASN, AK4, ZNF320, TOE1, RABGGTA, NOPCHAP1, POLR1G, BDP1, NDUFA6, UTP3, CC2D1A, RFPL4A, PDCD11,
EXOC5, SMG6, RAB1A, IFITM3, PSG2, RBMX2, ATP5F1C, LSM11, MAGEA2, CDK5RAP3, GON4L, H4C11, MYRF, SPRTN, CTDNEP1, CCDC144A, PPP4C, SARS2, PDAP1, FAM91A1, PNISR, MRPL36, EIF1AY, GGTLC1, SUGP2,
DCP2, GET3, ILF2, DSCR4, BCLAF1, ACTB, DEXI, MRPL35, TMSB15A, MYO15A, RAD51C, NGDN, OTOP1, ZNF492, UQCR11, RWDD4, CELSR2, TTF1, KRTAP21-1, MRPL55, COG1, IST1, FAM25A, PFDN6, DCTN5,
KXD1, CTU1, EIF5B, PRPF39, NUMA1, SCARF1, HUWE1, SURF6, NCAPH, CHMP7, HSP90B1, RBM22, RBM18, CMC2, XPO1, ACAA2, RAD1, DDX55, RABIF, NRBF2, ARPC3, PLAC9, PIK3R4, SMG1, CLASRP,
RABL3, ADCK2, CRKL, ARL11, ATP6V1H, UBA6, ENY2, SGF29, GOT2, TRIM49D1, UQCRC2, TADA2B, TUBG2, KRTAP4-4, NDUFA9, DNMT1, ORC5, MRPL41, EP400, NFE2L3, IPPK, PSMC5, AKR1B15, VEZF1, SSX2,
OXA1L, KIF20A, SLC25A5, COMP, EWSR1, KLRC2, PTGER3, SNIP1, ZC3H13, H2BC21, DDX5, ATP6V1F, TUBB2B, SCARB2, SUCLA2, KCNJ9, EXOC8, WWTR1, FCGR1BP, THG1L, ABHD13, SYT15, KDM8, TCP11X2, SFTA2,
RRP36, GBP5, H3C11, COX6A1, CMC1, CD8B, ATAD1, ARPC4, COX20, PGGT1B, ALG1, VPS35, SCAF1, RSPH9, ANAPC13, SPRR2G, MAGED4, TINF2, TIMM29, BLM, NDUFB4, SMG7, WBP1, PET117, DTYMK,
MRPL38, LUC7L2, IL36R, MLST8, CEP192, COX6B1, THAP5, METAP2, OSBP, UPK3BL1, POMP, GNGT1, PSMB11, CARNMT1, ELP1, RAC1, CPSF4, DENND10, POM121, CFLAR, CHMP3, NDUFS5, CDK12, TELO2, CFAP47,
DHPS, RALBP1, KRTAP9-6, BAG4, EXTL3, NECTIN4, FOSL1, NDUFA8, FAR2, MRPL44, LIAS, NCAPD3, USP9X, NELFA, SACK1D, OPA1, IL18, RBBP5, METAP1, BNIP1, EEF2KMT, KLF10, GEN1, ARGLU1, KRTAP4-8,
ACAP2, BRCA2, TRAPPC13, UQCRB, ARRB2, CUL2, SLC25A3, CENPI, CHMP1B, GGT1, THOC7, ALDOC, ZNF593, NASP, CCDC93, TRIM49, CYP4X1, SPAG5, REM1, EIF5AL1, H4C12, LACTB, ZNF486, BCL2L1, TAF8

Cells: KNS-62 (Lung Cancer Cell Line)
Setup: Timecourse, 14 Days
Phenotype: cell proliferation
